Organism: Homo sapiens
Source: Harmonizome dataset LINCS L1000 CMAP Chemical Perturbation Consensus Signatures
Set type: small molecule perturbation
Association: gene-small molecule associations by differential expression of gene following small molecule perturbation
Measurement: gene expression by L1000 assay

Increased expression (204):
ZNF79, PLEKHF1, ITGB8, IL15, IFNAR2, GGPS1, RLN1, PAGE4, NUCKS1, SERPINB13, PKNOX2, VAMP5, RASSF7, P2RX3, SP140, CINP, PKD1L1-AS1, BOLA1, IFI35, ZDHHC8BP, MED4, CDC42EP4, H2AP, ZNF185, CC2D1A,
ADAM29, GJA5, MYO3A, SLC13A4, OSR2, WNT3, IL4, TRIM5, LRCH4, OBP2A, DAG1, GCNT4, PPP2R3B, CDKN2A, RGS14, HSF2BP, HCFC1R1, LZTS1, SCN10A, PNPO, PHF7, MAPK4, CADM1, PTPRU, GFER,
ZBTB32, HAUS7, HTR3A, PRELP, KLK2, FDXR, GPX1, MMP24, GTF2H4, MSLN, WNT7A, RHBG, CNTFR, HSD3B1, PRDM12, DPP4, TSSC4, XRCC3, NECTIN1, KCNK15, PLSCR1, SLC18A1, ONECUT1, PSG4, OXT,
PGLS, ZPBP, SIL1, S1PR4, DDRGK1, F7, BST2, POLM, GJA8, AP5S1, BCAT2, APOBEC3G, ELOA2, TSSK2, TMPRSS4, CARD14, AOPEP, LRRFIP2, LGALS3BP, HCG9, TMEM74B, CDC14B, ZNF428, THAP3, POLD2,
ALPI, CARS2, GNA15, TCHH, LOXL1, KRT84, EDNRA, SPON1, MAVS, WNT4, IL9, CYP3A5, NRG2, CTSD, RWDD2B, NOD2, TACR3, PGAP2, FYCO1, AANAT, IL26, ARHGAP28, WT1-AS, NBR2, TSSK1B,
TSKS, FKBP10, MYLK3, RTP4, UBOX5, EXOC6B, RRAS2, RARRES2, CFAP46, ATP10A, PFDN6, NCKIPSD, TM4SF20, GATA4, ZNF606, DPEP3, ZNF701, RRP7A, APOBEC3F, CCDC40, PSMD4, AMACR, NSMF, ARL4D, MGAT3,
LMNB1, MKKS, HDHD3, TRAF4, OVOL2, GRIK4, POPDC2, SUSD4, GFM1, IFI44, PMCH, ZNRF4, ZNF350, ADGRF1, MAP4K2, GTF3A, MRPL12, PDHA2, RPP38, HTR3B, DDX60, GPR171, PRMT2IP, TPRA1, VGLL3,
TAX1BP3, SLC35F6, VTN, TRIM22, NUDT18, KLK3, GAPDHS, AKR1C2, CD79B, HSD17B1, CA6, GNPTAB, ABHD8, TAAR5, EEF1A2, HNF1B, KLK8, C1orf35, NOP56, H2AC14, ZSCAN31, HSD17B3, ANP32B, PSMA4, MYCNOS,
SMPX, CCNE1, SOCS2, OR1A2

Decreased expression (203):
MSRA, LGMN, ADGRA3, SLC12A3, DENND2D, LITAF, AGAP1, HAO2, A2M, MMP8, CEBPD, ITPKB, WDR45B, BPI, CACYBP, HMGA2, CUBN, LASP1, MYLIP, CPM, DHDDS, CEACAM8, DEFA4, MS4A3, PTH1R,
EIF3I, CPED1, TCN2, USP2, HOXA4, PGLYRP1, CTSG, TACC1, DPP8, FCGRT, EEIG1, TRIM44, TPCN1, KCTD5, GBA3, SLC22A6, BHMT2, PIK3C3, KPNA6, NTAN1, STARD8, SLC25A40, MBTPS1, MS4A4A, TNMD,
NPHS2, VCL, DAB2, FGF9, CRISP3, PPP2CB, CLIC2, DDAH1, PLCH1, MYO7A, CAMP, CPEB1, EIF4H, HOXA5, CCND3, RNASE3, UMOD, UBB, RAB1B, PROM1, YRDC, MAPRE1, OGFOD1, TNPO3, SH3GL2,
TMEM243, USP10, KCNAB3, KLF2, TIMP3, SRPK1, GPBP1L1, HHEX, NES, ICAM1, SLC17A5, ACO1, ABHD6, WHR1, PIP4K2A, GALNT12, SATB2, RAB3GAP2, LY9, WAS, RGL1, ENOSF1, PSME3IP1, ADAT1, PLTP,
PROZ, TPST2, TXNRD1, SMARCA1, TCEAL9, PABPC4, SLIT2, ARSB, GIMAP5, BEX1, MTARC1, HPCAL1, ABLIM1, ARMCX2, CHMP2A, UAP1, MYO9A, ST3GAL1, EGF, MAP2K1, PLPP3, OSBPL1A, ACKR5, CTSK, STAT3,
MSANTD2, SEC13, NECAP1, DDX21, MAPK1, HIBCH, COG7, CA8, CD3E, ARMCX3, SLC8A2, FAM13A, SLC30A3, RSRC2, CRYAA, FERMT2, LRRC59, PDIA6, THNSL2, CHRDL1, FGF1, MAN2A1, UBA5, BHMT, HSP90B1,
GOSR2, ZNF154, INPP4A, DSN1, EEF1AKMT3, PRKCQ, CBLN1, PUM1, LRRC8B, CYP4A11, ZNF394, MCM2, TSPO, GSR, MED17, GSE1, CREB3L2, TMEM204, MYL6, EZR, P2RY13, RNF4, COPA, YWHAB, TPBG,
SHTN1, SNU13, ARMCX1, GIGYF2, GHITM, UBE2L3, AQP2, ECHDC3, CLN8, ALDH8A1, STRAP, FRYL, SLC13A1, CD34, BMP8A, KIAA0319L, GSPT1, PRPS1, NXF2, TMBIM6, ZER1, CHMP3, UBAP2L, UTP3, LILRB5,
FBP1, TGFA, FOLR2

Gene set: BRD-K86998514
